CB-29-AX17_1uM
Homo sapiens, Harmonizome dataset NIBR DRUG-seq U2OS MoA Box Gene Expression Profiles

Dose=1uM, (2R,3S,5R)-5-[[4,6-difluoro-5-(4-phenylphenyl)-1H-benzimidazol-2-yl]oxy]-2-(hydroxymethyl)oxan-3-ol (Novartis, 90059455)

Link: https://pubchem.ncbi.nlm.nih.gov/compound/90059455
Set type: drug perturbation
Association: gene-drug perturbation associations by differential expression of gene following drug perturbation
Measurement: gene expression by RNA-seq

Increased expression (1):
DHRS9
